Gene set: CPD001 MCF7 6H-dilazep dihydrochloride-10.0
Species: Homo sapiens
Database: Enrichr library LINCS L1000 Chem Pert
Set type: genes differentially expressed after treatment with a drug or compound
Resource: https://clue.io/

Up-regulated or higher (20):
LAMB4, ACVR1B, OPRM1, SLC26A1, FTSJ1, PPIA, TMT1A, RREB1, PTMA, HTR5A, FOS, PDE4DIP, ALG12, PPFIBP2, TAF4, CPNE6, ESR1, PHKA1, NOTCH1, CTBP2

Down-regulated or lower (27):
COPS8, NET1, GABRR2, DHRS2, CELSR3, AK2, CLTB, WIPF2, FUBP1, BTBD7, BBX, TNFRSF4, AQP1, IFNA2, GRN, DKC1, ATXN7L1, NPAS2, SLC3A2, MAPK13, CDH6, DIAPH2-AS1, ERAP1, DNAJA2, SH3BP5,
ATP9A, AOAH
